BP-897
Homo sapiens, Enrichr library LINCS L1000 Chem Pert Consensus Sigs

Set type: genes differentially expressed after treatment with a drug or compound
Resource: https://maayanlab.cloud/sigcom-lincs/#/Download

Up-regulated or higher (244):
ABHD11, ACSL1, ACTG2, ADAM12, ADAMTS5, ADCY9, ADIPOQ, ADIRF, ALCAM, ALDH1A3, ALDH3A2, ALOX15B, AMDHD2, ANKRD27, ANOS1, ANP32E, ANXA3, ARMCX2, ASMTL, ATG3, AZGP1, C1GALT1C1, CAB39, CALB1, CALCA,
CASQ1, CCDC85B, CCL18, CCL5, CCN5, CEACAM5, CEMIP2, CENPE, CFD, CHI3L1, CHMP4A, CHN2, CHST15, CLDN3, CLDN4, CLDN8, CNPY3, COG5, COL14A1, COX7A1, CRABP2, CRLF1, CRYBG1, CST6, CST7,
CSTA, CTBP2, CTSE, CTSW, CYB561, CYB5A, CYP1B1, DCBLD2, DGKD, DHCR24, DHCR7, DHRS1, DLD, DNAJA3, DNAJC12, DPP4, DPYSL3, E2F2, ECHDC3, EEF1D, EGF, EIF1AY, EIF4B, EIF5A, ELF5,
ENPP4, FABP4, FIS1, FOXA1, FSD1, FUT8, G0S2, GABRP, GALNT3, GALNT7, GANAB, GAS1, GNAL, GNLY, GPATCH8, GPC4, GPD1L, GREM1, GRIK2, GTF2I, GTF3A, GZMH, HBB, HMGCS1, HNMT,
HOXC10, IFITM3, IL32, IMPA2, IRX5, JADE2, JCHAIN, KCNMB4, KCNS3, KCTD12, KCTD14, KDM5D, KIT, KLF13, KLHDC2, KRT14, KRT15, KRT17, KRT7, LIF, LIMCH1, LPL, LYZ, MAMLD1, MAOB,
MAPKAPK3, MB, MIPEP, MLPH, MME, MPHOSPH8, MSH2, MSMO1, MXRA7, MYBL1, MYBPC1, N4BP2L2, NAT1, NEBL, NFATC3, NFE2L3, NFIB, NKG7, NKX2-1, NMU, NNT, NREP, NUP155, NUP85, NXN,
OLFM4, OLFML2A, ORC1, OSBPL10, OSMR, PADI2, PARP2, PARP4, PBX1, PCSK1, PDCD4, PEG10, PENK, PIP, PLA2G7, PLAAT3, PLBD1, PLN, PPL, PPP1R1A, PPP3CA, PRDX2, PREPL, PRF1, PRR7,
PSIP1, PTP4A2, PXDN, PYGM, RAB11FIP1, RAI14, RANBP6, RBPMS, RFC2, RFC3, RFX5, RNASE2, RNF167, ROGDI, RPS6KA2, RTN1, S100A8, SALL2, SCGB2A2, SCRIB, SEL1L3, SEMA3A, SEMA3C, SEPHS1, SERPINB5,
SFTPA2, SFTPB, SH3BP4, SLC12A2, SLC2A4RG, SLC44A4, SLC6A14, SMCO4, SNRPA, SOX9, SPAG16, SRD5A1, SRSF5, STK39, STX1A, SULT1C2, SUPV3L1, SUV39H1, SVIL, SYNM, SYT1, TACSTD2, TG, TGFBR3, THEM6,
TIMP1, TJP2, TLR4, TMC5, TMSB15A, TPM2, TRIM16, TRIP6, TSPAN8, TSPYL5, USP6NL, VAMP8, VIM, VTCN1, WDR7, WNT5A, XPO7, YME1L1, ZBTB16

Down-regulated or lower (248):
DUSP5, DDX39A, NUDT9, MITF, SLC2A1, ATXN7, KRAS, ATP2B2, SLC2A3, TDO2, HEY1, ATF3, ABCG1, CHST2, TAX1BP3, LPP, BRD4, NDFIP1, MAGEA6, JAM3, SASH1, TICAM1, RSRP1, CSAD, ITCH,
DYNLT3, NNMT, IFI27, BAG3, RBP1, F3, ASAP2, ERO1A, ATP2B1, ERG, HERC5, PSAT1, HOXB7, IGFBP1, NRIP3, USP3, IGF2BP3, EIF5, SERINC5, PIR, MGLL, AGPAT5, PIM1, PCTP, ISG15,
OAT, RHCG, TOB1, PLEKHA1, STX7, GDF15, CTSK, COMMD8, EMP1, RBM34, MAGEA12, ZDHHC11, CAMK2N1, HACD2, CA2, TMEM158, ETHE1, UGT2B17, MMP11, TRAF3IP2, HAMP, MSX1, LOX, APOB, RPN2,
INAVA, ZCCHC8, NRCAM, CDK5R1, BANP, SMAP1, XBP1, PHLDA1, HIC2, MAN1A1, SIAH1, PCOLCE2, HP, SPRY2, CHAC1, PDE8A, ETV5, UPP1, AFP, PI3, NDRG1, TMF1, TAL1, DUSP1, PLCXD1,
SNAI2, HERPUD1, ZNF331, BGN, SMC1A, RRAD, MAFF, CXCL14, CTH, TMEM106B, GSTO1, ST3GAL6, BTG1, FGB, HSPA2, TP53I3, EIF1AX, CCNB2, NPTX2, PTPRK, SLC7A7, CTSZ, PRKD3, ARL4A, SIK1,
FZD1, IFRD1, GULP1, FGFR3, PTEN, UFD1, FABP1, SERPINA1, ATP1B3, ADA, GJB1, TSPAN7, CALML4, IARS2, CD69, ANKRD10, DMD, CYCS, TEX30, PLAT, NT5E, A2M, GPC3, ZBTB38, MX1,
INPP5F, SLC39A8, AK4, VEGFA, AHSG, DNMT1, AEBP1, MTERF3, SNX10, HOXB6, LAPTM4B, MDK, TMOD1, C2CD5, COL6A1, HMOX1, ZBTB10, ISG20, RGCC, TTC28, KLF4, GPNMB, SRC, POU2AF1, CYTIP,
SCAND1, LIMS1, CFAP20, SAMSN1, HTATIP2, LEPROT, SLC35D2, SLC6A8, SRPX, HSPA13, SLC26A2, CLEC11A, MAGEA3, PTX3, SPP1, CA9, SGK1, AKAP7, MRPS16, ZC3HAV1, RAP2A, RHOB, THBD, ABCC4, HPGD,
KDM7A, TNIP1, RHOF, BCHE, MFAP5, C5, SEMA6A, HOXB2, SNAPC1, BRD2, GGH, SOX17, LEF1, DYNLRB1, OFD1, ARL2BP, ZNF266, PARP12, DDIT4, ADM, IFI44, DHRS2, ITPKB, NSG1, CSRP2,
RFK, PELI1, PRAME, PEG3, MAST4, RGS1, AP1S2, HTR2B, SERPING1, SCAF4, GBE1, ANXA1, ZNF529, PTP4A1, HS2ST1, HBZ, RGS5, THBS2, ADAM28, APOA2, ENPEP, TENT5C, SALL1
